CPC017 HEPG2 6H-ag-879-10.0
Homo sapiens, Enrichr library LINCS L1000 Chem Pert

Set type: genes differentially expressed after treatment with a drug or compound
Resource: https://clue.io/

Up-regulated or higher (95):
- ACSBG1 (acyl-CoA synthetase bubblegum family member 1)
- ADAMTS7 (ADAM metallopeptidase with thrombospondin type 1 motif 7)
- ADH5 (alcohol dehydrogenase 5 (class III), chi polypeptide)
- ADRA2A (adrenoceptor alpha 2A)
- AGK (acylglycerol kinase)
- AK2 (adenylate kinase 2)
- AKR1B1 (aldo-keto reductase family 1 member B)
- ANGPTL2 (angiopoietin like 2)
- APBA1 (amyloid beta precursor protein binding family A member 1)
- APBB1 (amyloid beta precursor protein binding family B member 1)
- AQP1 (aquaporin 1 (Colton blood group))
- ARHGEF3 (Rho guanine nucleotide exchange factor 3)
- ARIH1 (ariadne RBR E3 ubiquitin protein ligase 1)
- ARL6IP1 (ARL6 interacting reticulophagy regulator 1)
- ASMTL (acetylserotonin O-methyltransferase like)
- ASRGL1 (asparaginase and isoaspartyl peptidase 1)
- ATP11A (ATPase phospholipid transporting 11A)
- ATP2B1 (ATPase plasma membrane Ca2+ transporting 1)
- ATP2B3 (ATPase plasma membrane Ca2+ transporting 3)
- ATP2C1 (ATPase secretory pathway Ca2+ transporting 1)
- ATP5PD (ATP synthase peripheral stalk subunit d)
- ATXN10 (ataxin 10)
- BAP1 (BRCA1 associated deubiquitinase 1)
- BCL6 (BCL6 transcription repressor)
- BCLAF1 (BCL2 associated transcription factor 1)
- BCR (BCR activator of RhoGEF and GTPase)
- BMP10 (bone morphogenetic protein 10)
- C11orf71 (chromosome 11 open reading frame 71)
- C1orf35 (chromosome 1 open reading frame 35)
- CA4 (carbonic anhydrase 4)
- CACNG4 (calcium voltage-gated channel auxiliary subunit gamma 4)
- CACNG5 (calcium voltage-gated channel auxiliary subunit gamma 5)
- CAPN10 (calpain 10)
- CARMIL1 (capping protein regulator and myosin 1 linker 1)
- CCL25 (C-C motif chemokine ligand 25)
- CD244 (CD244 molecule)
- CD80 (CD80 molecule)
- CDC40 (cell division cycle 40)
- CDH3 (cadherin 3)
- CHD8 (chromodomain helicase DNA binding protein 8)
- CHKB (choline kinase beta)
- CHRNG (cholinergic receptor nicotinic gamma subunit)
- CLDN15 (claudin 15)
- CLEC4A (C-type lectin domain family 4 member A)
- COQ8A (coenzyme Q8A)
- CPN2 (carboxypeptidase N subunit 2)
- CRIM1 (cysteine rich transmembrane BMP regulator 1)
- CROCC (ciliary rootlet coiled-coil, rootletin)
- CST8 (cystatin 8)
- CYP3A7 (cytochrome P450 family 3 subfamily A member 7)
- CYP46A1 (cytochrome P450 family 46 subfamily A member 1)
- CYP51A1 (cytochrome P450 family 51 subfamily A member 1)
- DMWD (DM1 locus, WD repeat containing)
- DPYSL3 (dihydropyrimidinase like 3)
- DYRK2 (dual specificity tyrosine phosphorylation regulated kinase 2)
- EIF4E2 (eukaryotic translation initiation factor 4E family member 2)
- EPOR (erythropoietin receptor)
- FAM149B1 (family with sequence similarity 149 member B1)
- FBXL12 (F-box and leucine rich repeat protein 12)
- FDFT1 (farnesyl-diphosphate farnesyltransferase 1)
- FOXF1 (forkhead box F1)
- GPR137 (G protein-coupled receptor 137)
- HAGH (hydroxyacylglutathione hydrolase)
- HCFC2 (host cell factor C2)
- HDAC6 (histone deacetylase 6)
- HEMK1 (HemK methyltransferase 1, mitochondrial release factors N(5)-glutamine)
- HLF (HLF transcription factor, PAR bZIP family member)
- HNRNPAB (heterogeneous nuclear ribonucleoprotein A/B)
- HOXA1 (homeobox A1)
- HSD17B11 (hydroxysteroid 17-beta dehydrogenase 11)
- HTR5A (5-hydroxytryptamine receptor 5A)
- IFNGR1 (interferon gamma receptor 1)
- JPT2 (Jupiter microtubule associated homolog 2)
- KIF15 (kinesin family member 15)
- KIF5C (kinesin family member 5C)
- KRT12 (keratin 12)
- LAP3 (leucine aminopeptidase 3)
- LDB3 (LIM domain binding 3)
- NALF1 (NALCN channel auxiliary factor 1)
- NUSAP1 (nucleolar and spindle associated protein 1)
- PAN2 (poly(A) specific ribonuclease subunit PAN2)
- PIGF (phosphatidylinositol glycan anchor biosynthesis class F)
- PSMB10 (proteasome 20S subunit beta 10)
- RAC2 (Rac family small GTPase 2)
- REEP5 (receptor accessory protein 5)
- SH3BP5 (SH3 domain binding protein 5)
- SLC14A2 (solute carrier family 14 member 2)
- SLC5A6 (solute carrier family 5 member 6)
- SMNDC1 (survival motor neuron domain containing 1)
- SYNGR3 (synaptogyrin 3)
- TCERG1 (transcription elongation regulator 1)
- TSKU (tsukushi, small leucine rich proteoglycan)
- UTP14A (UTP14A small subunit processome component)
- VAPB (VAMP associated protein B and C)
- ZNF862 (zinc finger protein 862)

Down-regulated or lower (65):
ABCC5, ABR, ACAA1, ACKR2, ACTL7A, ADRA1A, AGGF1, ANAPC5, APLNR, APLP1, ARIH2, ATF4, AVEN, BCL6, BMP3, BRD3OS, C6orf62, CALD1, CASQ2, CCND3, CD4, CDC16, CLCNKB, CNIH1, CNOT3,
CNOT4, CNOT8, COMMD8, CPM, CREBBP, CTNNA1, DDX27, DIMT1, DOCK6, DRD2, EED, EID1, ELF5, FAM182B, GNPDA1, GPX7, H2AC11, HSPG2, ID4, IDH3A, IFI44L, IFNA2, IFT81, IL16, IPO7,
ITGA2B, KAT8, KAZN, KIR3DL1, LCN2, NR4A3, NRP1, OXCT1, P2RY14, PHC1, PREPL, RBCK1, STK38, TOX4, VCP
